Organism: Homo sapiens
Source: Enrichr library LINCS L1000 Chem Pert
Set type: genes differentially expressed after treatment with a drug or compound
Resource: https://clue.io/

Up-regulated or higher (72):
ABL1 ADH5 AKR7A2 AKT1 AOX1 APOE ARHGEF12 ASCL1 ATP2B1 ATP6V0C BAHCC1 BATF BHLHE40 BMP3 C2orf68 CACNA1D CACYBP CBFA2T2 CCL5 CDC20 CDK4 CDKN2D CFAP45 CNOT7 CPOX
DCAF6 DDX31 DSG2 DTL EIF1AX ERLIN1 ETV2 FBXL6 FUS FZD1 GFPT1 GHR GMNN GNL3L GTF3C1 HNRNPL IFT122 IL21R INHBE ITGAE JMJD7 LILRA2 LMO4 MRPL24 NAXD
NHLRC2 NOTCH1 NR1H2 NR1I2 NRF1 OPCML OPHN1 POP4 PTK2B RAD50 SLC25A46 SUGCT TATDN2 TMEM106C TRAP1 UGDH USP22 ZNF783 ZNF79 ZNHIT2 ZWINT ZXDB

Down-regulated or lower (101):
ZFAND5, CCDC59, FGF18, ADGRB3, FAM215A, ADAM5, CENPA, ZC2HC1C, KIFBP, CLINT1, DEGS1, IQCH, ANKRD27, NPY, H2AC6, HAX1, TFDP1, PATJ, TRAM2, FGFR3, GNAS, EPB41L1, FERMT2, AHCYL2, ETAA1,
TCERG1, ACVRL1, GPLD1, PTPN13, ERG, BCAR3, DCAKD, FXYD3, SMNDC1, WASF3, COL11A2, DLX4, DECR1, HCG4, ESYT1, CDKL5, GPATCH3, CLDN7, NENF, ARL6IP4, CD84, BAD, ANXA3, DNAJB5, GAR1,
TIMM17B, BABAM2, CDH18, APPBP2, BACH1, GPX7, COL4A6, COCH, BID, ADRB2, GRK3, PPIB, GFI1B, BTN3A1, HADHA, AMH, GK, ACRV1, CHD7, GP1BA, PTPRC, CD86, ASB8, DUSP14, DAXX,
FRAT2, OXCT1, GABRG2, ACTB, ATP6V1D, GUCY1A2, CLCA1, CD47, ADSS2, DSCC1, MAP2K7, PPID, ANKLE2, NUSAP1, BOP1, COA1, BIRC3, SINHCAF, CES3, PPIC, MEST, BAIAP2, TNIP1, STAT5B, TENT5A,
EGFL6

Gene set: CPC006 MCF7 24H-BRD-K31342827-12.12
